Modules of co-essential genes from genome-wide CRISPR screens of cancer cell lines (Wainberg and others, 2021)
Organism: Homo sapiens

Module 320 (enriched for transcription initiation from RNA polymerase I promoter): ARRDC4, CCDC96, CYS1, DNAL4, IER5, ITPKA, MYH9, PCMTD1, POLR1E, SALL3, TAF1D, TCOF1, TMEM82, TOP1, ZNRD1
Module 321: ARRDC5, C11orf48, CCDC127, CCDC185, DNAJC4, MEIG1, SAMD3, SH3GLB1, TMPRSS11F
Module 322 (enriched for protein ADP-ribosylation): ART1, ART5, BRSK2, HPX, KCNC1, OR52M1, RIC3, TRIM68
Module 323: ACTA1, ADCK3, ARV1, CAPN9, CCDC185, CHI3L1, EPHX1, GALNT2, HIST3H3, OBSCN, PRSS38, PSEN2, PYCR2, SIPA1L2, SLC35F3, TMEM63A, TRIM17, WNT3A
Module 324 (enriched for regulation of cell motility): ARHGEF12, DAPK3, GNA13, LUZP1, MPRIP, MYH9, MYL12B, MYL6, MYO9A, MYO9B, NUAK2, PAWR, RHOA, RIC8A, ROCK1, ROCK2, SPECC1L, STK17B, TMOD3
Module 325 (enriched for ubiquitin conjugating enzyme activity): ARIH2, ASAP2, CUL5, FAM49B, PDCD10, PICALM, RAB40C, RNF7, SENP8, TAOK1, UBE2F, UBE2R2
Module 326 (enriched for metallocarboxypeptidase activity): ABCF2, AGBL3, ARHGEF5, ASB10, CHPF2, CPA1, CPED1, CRYGN, DENND2A, HTR5A, PDIA4, PRKAG2, SMARCD3, THAP5, TMEM176B, ZNF212, ZNF398, ZNF425, ZNF467, ZNF775, ZNF777, ZNF783, ZNF862
Module 327 (enriched for positive regulation of G1/S transition of mitotic cell cycle): ABCC9, ASB15, HORMAD1, LDHAL6A, MEPCE, NYAP2
Module 328 (enriched for clathrin-dependent endocytosis): AK5, ANKRD13C, ASB17, ATG4C, BARHL2, BSND, C1orf123, C1orf141, C1orf185, C1orf228, C1orf52, C1orf87, CC2D1B, CLCA2, CLCA4, CNN3, COL24A1, CRYZ, CTBS, CTH, CYR61, DNAJB4, DNAJC6, DNASE2B, EFCAB7, EVI5, FAM69A, FNBP1L, FPGT, GBP3, GBP5, GBP6, GPX7, HFM1, HOOK1, IFI44, IFI44L, INSL5, ITGB3BP, LRRC7, MCOLN3, MIER1, MSH4, NEGR1, ODF2L, PCSK9, PDE4B, PODN, PRKACB, PTGER3, RAB3B, RPE65, SAMD13, SGIP1, SLC1A7, SLC44A5, TESK2, TEX38, TMEM56, TMEM61, TMEM69, TSPAN1, TTLL7, TYW3, USP33, WDR63, ZFYVE9, ZNF326, ZYG11B
Module 329: ASB18, CAGE1, COL21A1, DEFA1, DNAH11, EFCAB5, FAM231A, FMNL2, GPR98, HP, HSD17B7, MEIS1, MGAM, MROH2B, MRPS27, MXD1, NEB, PARP14, PHLPP1, PPIAL4D, SEC16B, SLC24A1, SPATA31A1, TENM3, ZNF705A
Module 330 (enriched for desmosome): ASB3, NTN3, NUTM1, PPL, RAMP2, WAPAL
Module 331: ACAN, ANPEP, AP3S2, ARPIN, ASB7, C15orf32, CPEB1, FAM169B, FSD2, GDPGP1, H2AFV, HAPLN3, HDDC3, HDGFRP3, HOMER2, IDH2, IGF1R, ISG20, KIF7, LRRC28, LRRK1, LYSMD4, MEF2A, MFGE8, NR2F2, NTRK3, PEX11A, PGPEP1L, PLIN1, RGMA, RHCG, SEMA4B, SLCO3A1, ST8SIA2, THAP10, TM6SF1, TTC23, VIMP, ZNF774
Module 332 (enriched for cellular response to oxidative stress): ASCC1, BCAM, CLCC1, DRG2, RNF25, RWDD1, VRK2
Module 333: ABHD1, AGBL5, ALK, C2orf16, C2orf70, CCDC121, DNMT3A, DPYSL5, DQX1, DTNB, FAM179A, FNDC4, GALM, GAREML, GCKR, HS1BP3, IFT172, KHK, LBH, MAB21L1, PHOX2A, PLB1, RBKS, SLC4A1AP, TCF23, TLX2, TRIM54, ZNF512
Module 334: ASCL2, ATHL1, B4GALNT4, C11orf21, CDHR5, CRACR2B, DRD4, EPS8L2, HRAS, IRF7, LMNTD2, LRRC56, PHRF1, PIDD1, PNPLA2, RASSF7, TNNI2
Module 335 (enriched for RNA polymerase II regulatory region sequence-specific DNA binding): ASCL4, DYX1C1, GIMAP2, MACC1, ZP1
Module 336 (enriched for nucleosome binding): ASF1A, ASF1B, CABIN1, CHAF1A, CRAMP1L, HIRA, PHIP, TLK2, UBN1, UBN2, UBR5, UBXN7, WDR48
Module 337 (enriched for negative regulation of gene expression, epigenetic): ASH1L, BMI1, BRPF1, DOT1L, EED, EZH2, ING5, JADE2, KAT6A, KAT6B, KAT7, KMT2A, MEAF6, MEN1, MLLT1, MLLT10, MTA2, PCGF1, PSIP1, RING1, SIAH1, SMCHD1, SUZ12, ZFP64
Module 338 (enriched for viral budding via host ESCRT complex): ADRB3, ASH2L, BRAT1, BRF2, CHMP7, DCTN6, ELP3, FNTA, GINS4, GTF2E2, INTS9, LEMD2, MAK16, POLR3D, PPP2CA, PPP2CB, TTI2, VPS37A, WDR73
Module 339 (enriched for centrosome cycle): CKAP5, CLTC, DHX9, DLGAP5, GAK, GTSE1, HAUS1, HAUS2, HAUS3, HAUS4, HAUS5, HAUS6, HAUS8, KIF15, MAD2L1BP, MYBL2, NEDD1, SNRNP25, TACC3, TUBG1, TUBGCP4, TUBGCP5, TUBGCP6, ZMAT5
Module 340 (enriched for metallocarboxypeptidase activity): AGBL3, ARHGEF5, ASIC3, ATP6V0A4, CPA1, CTAGE4, EPHB6, FAM115C, FLNC, KLRG2, LEP, LRWD1, OR9A2, OR9A4, PRSS1, RAB19, TMEM140, TRPV5, WEE2, ZC3HC1
Module 341 (enriched for structural constituent of eye lens): ABCB6, ACADL, ASIC4, CHRND, CPO, CRYGA, CRYGB, CXCR2, ERBB4, FAM134A, FBXO36, GPBAR1, IGFBP5, LANCL1, MARCH4, MOGAT1, MREG, MYL1, OBSL1, PECR, PNKD, SLC11A1, SLC19A3, TMBIM1, TMEM237, TRAK2, VIL1
Module 342 (enriched for transcriptional repressor activity, RNA polymerase II proximal promoter sequence-specific DNA binding): ABHD16B, ADNP, APCDD1L, ATP9A, BCAS1, BCAS4, BMP7, C20orf197, CABLES2, CASS4, CBLN4, CDH4, CEBPB, CHRNA4, COL9A3, CTCFL, CTSZ, CYP24A1, EEF1A2, EPPIN, FAM209A, FAM209B, FAM217B, FAM65C, GNAS, KCNB1, LKAAEAR1, MC3R, MTRNR2L3, MYT1, NFATC2, NPBWR2, NPEPL1, OPRL1, OSBPL2, PABPC1L, PCK1, PCMTD2, PHACTR3, PMEPA1, PPDPF, PPP1R3D, RAB22A, RBBP8NL, RBM38, RGS19, SALL4, SLC17A9, SLC2A4RG, SLC9A8, SLCO4A1, SNAI1, SOX18, SPO11, SS18L1, STMN3, STX16, SULF2, SYCP2, TCEA2, TFAP2C, TSHZ2, TUBB1, UCKL1, VAPB, ZBP1, ZFP64, ZGPAT, ZNF512B, ZNF831
Module 343 (enriched for mitotic spindle pole): ACTR1A, ASPM, CDK5RAP2, DYNC1LI1, DYNC1LI2, DYNLRB1, GSG2, HMMR, NDE1, PFDN1, SPAG5, TUBB4B
Module 344: ASPRV1, CCDC11, CNDP1, LENEP, PIP, SERPINB8
Module 345 (enriched for inorganic anion transport): ASRGL1, ATG2A, BSCL2, C11orf84, C11orf85, CCDC88B, CD248, CDC42BPG, CHRM1, DNAJC4, FERMT3, FKBP2, FLRT1, GPHA2, HRASLS5, KCNK4, KCNK7, MACROD1, MAP4K2, METTL12, NAALADL1, NRXN2, NUDT22, PCNXL3, PLA2G16, PPP2R5B, PRDX5, PYGM, RARRES3, RASGRP2, RCOR2, SAC3D1, SCGB1D1, SCGB2A1, SCGB2A2, SIPA1, SLC22A10, SLC22A11, SLC22A25, SLC22A6, SLC22A8, SLC22A9, SLC25A45, SNX15, SPDYC, SYT7, TM7SF2, TMEM179B, TRPT1, VEGFB, ZFPL1
Module 346 (enriched for keratinization): AARSD1, ADAM11, AOC2, AOC3, ARL4D, ARL5C, ASB16, C17orf104, C17orf105, C17orf53, C17orf96, CACNB1, CCR7, CD300LG, CISD3, CNTNAP1, CSF3, DBF4B, DCAKD, EZH1, FKBP10, G6PC, GAS2L2, GAST, GHDC, GJD3, GRN, GSDMB, HAP1, HSPB9, IFI35, IGFBP4, JUP, KCNH4, KLHL10, KLHL11, KRT12, KRT15, KRT16, KRT19, KRT20, KRT23, KRT24, KRT25, KRT26, KRT27, KRT28, KRT31, KRT32, KRT33A, KRT33B, KRT35, KRT36, KRT37, KRT39, KRT9, KRTAP1-4, KRTAP1-5, KRTAP16-1, KRTAP17-1, KRTAP2-2, KRTAP2-4, KRTAP29-1, KRTAP3-1, KRTAP3-2, KRTAP3-3, KRTAP4-11, KRTAP4-2, KRTAP4-3, KRTAP4-4, KRTAP4-6, KRTAP4-7, KRTAP4-8, KRTAP4-9, KRTAP9-1, KRTAP9-3, KRTAP9-8, KRTAP9-9, LASP1, LEPREL4, LRRC37B, LRRC3C, MPP3, NKIRAS2, NT5C3B, ORMDL3, PCGF2, PGAP3, PPP1R1B, PTGES3L, RARA, RDM1, RND2, RUNDC3A, SOST, SPATA32, STARD3, STAT5A, STAT5B, TBKBP1, TCAP, THRA, TMEM101, TMSB10, TMUB2, TUBG2, VAT1, ZPBP2
Module 347 (enriched for positive regulation of mitotic nuclear division): ADCK3, ASTN1, KIAA1841, PEBP1, ZNF527
Module 348: ATAD1, C10orf113, CCDC23, FAM25A, ING4, MEIG1, PFN4, POTEE, TBC1D3, ZNF254, ZNF728, ZNF770
Module 349 (enriched for regulation of cell motility): ARHGEF12, DAPK3, GNA13, LUZP1, MPRIP, MYH9, MYL12A, MYL12B, MYL6, MYO9A, NUAK2, PAWR, PDLIM7, PPP1R12A, PPP1R12C, ROCK1, ROCK2, SPECC1L, STK17B, TMOD3
Module 350 (enriched for interstrand cross-link repair): BRCA2, BRIP1, ERCC1, ERCC4, FANCD2, FANCG, FANCI, FANCL, H2AFX, KIAA1524, MAD2L2, MCM8, MCM9, MDC1, PALB2, RAD51, RAD51B, RAD51C, RAD51D, RAD54L, REV3L, RFWD3, RHNO1, RNF168, RNF8, SFR1, TRAIP, UBE2T, XRCC2, XRCC3
Module 351: ABHD12, ACSS1, ADAM33, AP5S1, APMAP, BANF2, BFSP1, BMP2, C20orf141, C20orf26, C20orf78, CD93, CRNKL1, CSRP2BP, CST1, CST11, CST2, CST3, CST4, CST5, CST7, CST8, CST9, CST9L, CSTL1, DDRGK1, DTD1, DZANK1, ENTPD6, ESF1, FASTKD5, FLRT3, FOXA2, GGTLC1, GZF1, HAO1, HSPA12B, INSM1, KIF16B, MACROD2, MGME1, MRPS26, NANP, NAPB, NDUFAF5, NINL, NKX2-2, NKX2-4, NOP56, OTOR, PAK7, PAX1, PCSK2, PET117, PLCB1, PLCB4, POLR3F, PRND, PROKR2, PYGB, RALGAPA2, RASSF2, RBBP9, RIN2, RRBP1, SCP2D1, SEL1L2, SIVA1, SLC23A2, SLC24A3, SMOX, SNX5, SPEF1, SPTLC3, SSTR4, SYNDIG1, THBD, TMX4, TRMT6, VPS16, XRN2, ZNF133, ZNF337
Module 352 (enriched for phagophore assembly site): ATG10, ATG101, ATG12, ATG13, ATG14, ATG16L1, ATG3, ATG4B, ATG5, ATG7, ATG9A, BECN1, EPG5, PIK3C3, PIK3R4, RB1CC1, ULK1, UVRAG, WIPI2
Module 353 (enriched for U2-type catalytic step 2 spliceosome): BUD31, CDC5L, CTNNBL1, FAU, PPP1R8, PRPF19, SF3A1, SF3B2, WBP11
Module 354 (enriched for retrograde vesicle-mediated transport, Golgi to ER): ATL2, BNIP1, C19orf25, CYB5B, GDI2, GOLT1B, IER3IP1, INPP5K, NAPG, NBAS, RAB18, RAB3GAP1, RAB3GAP2, RINT1, SCFD1, SCFD2, SCYL1, STX18, TBC1D20, TMEM167A, TRAPPC13, TRAPPC2L, USE1, YIPF5, ZW10
Module 355 (enriched for nucleosome binding): ASF1A, ASF1B, ATMIN, ATXN7L3, CABIN1, DYNLL1, HIRA, PHIP, TLK2, UBN1, UBN2
Module 356 (enriched for proximal/distal pattern formation): ATOH1, DLX2, PROSER2, TRIM40, ZNF236, ZNF716
Module 357 (enriched for cellular zinc ion homeostasis): AP3B1, ATOX1, HTT, SLC39A10, SLC39A6, UBE3D, VPS35
Module 358: ATP10A, GOLGA8M, PRR23C, PTGFRN, SAP25, SMYD1, TMEM53
Module 359 (enriched for dendrite membrane): ATP10B, CANX, GABRA1, GABRA6, GABRG2, MYCT1, PCDHGA4
